Gene set: BRD-K92571446_WZ-3105_HS578T_3_h_0.04_um
Species: Homo sapiens
Database: Harmonizome dataset LINCS L1000 CMAP Signatures of Differentially Expressed Genes for Small Molecules
Set type: small molecule perturbation
Association: gene-small molecule associations by differential expression of gene following small molecule perturbation
Measurement: gene expression by L1000 assay

Increased expression (67):
MLF1, FAM107A, SPON1, CST3, PAX8, GMPR, MMP9, ITM2A, ERO1A, DSP, FASTKD5, SLC15A2, SCGB2A1, HLF, IL17RB, CHI3L1, PTGS2, CPE, IFI27, CXCL10, C3, RNF128, PEG3, FHL1, CILP,
RBP1, KAZN, AHSG, KIF14, GPX3, CLEC2B, ALDH1A1, FAM30A, PRG2, CD48, MAPK13, CP, 1060P11.3, IFIT1, JAG1, XIST, MFAP5, FOS, FOLR1, TNFSF10, MECOM, ABAT, TUSC3, CAMK2N1, NQO1,
HES1, TSC22D1, PTGS1, FAM171A1, SPARCL1, PLOD2, HSD17B11, ID4, DNAJA3, SKAP2, H1-2, CCND2, WT1, GSN, KRT19, PON3, ENPP1

Decreased expression (40):
- AQP3 (aquaporin 3 (Gill blood group))
- ARID5B (AT-rich interaction domain 5B)
- ARL4C (ARF like GTPase 4C)
- AZGP1 (alpha-2-glycoprotein 1, zinc-binding)
- CCNE2 (cyclin E2)
- CCNF (cyclin F)
- CDK12 (cyclin dependent kinase 12)
- CEACAM6 (CEA cell adhesion molecule 6)
- CHIC2 (cysteine rich hydrophobic domain 2)
- CHN1 (chimerin 1)
- CSTA (cystatin A)
- CTSE (cathepsin E)
- CXCL13 (C-X-C motif chemokine ligand 13)
- DKK1 (dickkopf Wnt signaling pathway inhibitor 1)
- DPYD (dihydropyrimidine dehydrogenase)
- FOSL1 (FOS like 1, AP-1 transcription factor subunit)
- FXYD5 (FXYD domain containing ion transport regulator 5)
- FZD2 (frizzled class receptor 2)
- GABRP (gamma-aminobutyric acid type A receptor subunit pi)
- GATA3 (GATA binding protein 3)
- GPATCH8 (G-patch domain containing 8)
- GPM6B (glycoprotein M6B)
- GPRC5A (G protein-coupled receptor class C group 5 member A)
- IGL (immunoglobulin lambda locus)
- JADE2 (jade family PHD finger 2)
- JMJD6 (jumonji domain containing 6, arginine demethylase and lysine hydroxylase)
- LAMA3 (laminin subunit alpha 3)
- LDLR (low density lipoprotein receptor)
- MYBPC1 (myosin binding protein C1)
- NAT1 (N-acetyltransferase 1)
- NNMT (nicotinamide N-methyltransferase)
- PBX3 (PBX homeobox 3)
- PDE4B (phosphodiesterase 4B)
- PTGES (prostaglandin E synthase)
- RHOB (ras homolog family member B)
- SUPV3L1 (Suv3 like RNA helicase)
- SUV39H1 (SUV39H1 histone lysine methyltransferase)
- UPP1 (uridine phosphorylase 1)
- WASHC4 (WASH complex subunit 4)
- ZEB2 (zinc finger E-box binding homeobox 2)
